Tolmetin_SNU-423
Homo sapiens, Harmonizome dataset Tahoe Therapeutics Tahoe 100M Perturbation Atlas

Tolmetin perturbation in SNU-423 cell line (Tahoe Therapeutics)

Set type: drug perturbation
Association: gene-drug perturbation associations by differential expression of gene following drug perturbation
Measurement: gene expression by RNA-seq

Increased expression (100):
MYH9, SOD2, HSP90AB1, FN1, TRIO, PGK1, SPTBN1, ITGB1, NAV2, CADM1, COL6A3, DST, PABPC1, MSN, NAMPT, OGA, ZNF292, KDM3A, STAT1, IGFN1, TMSB4X, FNDC3B, AHNAK, ADM, TNIP1,
CEP250, HNRNPA2B1, AFDN, HNRNPU, APP, EEF2, MXI1, MYOF, HNRNPA1, NPM1, SFTPA2, EEF1A1, HUWE1, YWHAZ, USP9X, PLOD2, GOLGA4, FLNA, ATP13A3, NAP1L1, ELL2, OPTN, IGF2R, ANLN, ENO1,
ARRDC3, ABCA1, HSPD1, HNRNPH1, PPP1R15A, FRMD4A, PJA2, PTMA, DYNC1H1, SERINC1, YWHAE, MATR3, EIF1, PRELID2, PTPRJ, RPL3, RB1CC1, TPM3, SMG1, XPO1, HIF1A, SDC4, VCAN, BNIP3, PRKDC,
ESYT2, TSC22D2, SRRM2, ANKRD11, HELZ, NONO, BBX, FMNL2, MYL6, STAG2, YME1L1, ANO6, ERRFI1, DDX3X, LCORL, PCBP2, RPS2, SET, PRRC2C, EZR, HSPA8, H1-4, RTN4, EIF2AK2, EIF4A1

Decreased expression (100):
GAPDH FTH1 IGFBP3 VCL GLIS3 VIM BICC1 ZSWIM6 HMGA2 HLA-B EGR1 KYNU IQCJ-SCHIP1 CD44 NABP1 PALLD CTSD VEGFA LOX HDAC9 RAB7A INTS6 PHLDA1 AKAP12 HLA-A
VMP1 BTG1 ZBTB38 FTL TFPI EXT1 TAPBP LGALS3BP SMAD2 NHS NDRG1 EPAS1 NR3C1 PDLIM5 ADAM12 MAGI2 TIMP2 ITGA3 PAPPA PPARD CITED2 PTPN12 PHLDB2 ZBTB20 MARCKS
ATXN1 CLMP CASK NRP1 SAMD3 NTN4 TUT7 IFITM3 ATRX GNB1 N4BP2L2 TGFBI PITPNC1 MYADM DCBLD1 DHFR TRIM55 MT2A RPL9 ETS1 ZCCHC7 TGM2 EGFR ZFP36L1 SLC38A2
EHBP1 INHBA PLSCR1 RAI14 SLC4A7 HMGA1 SERPINE1 CPEB4 TBCA PALM2AKAP2 RBCK1 OSMR STC1 SOX5 HS2ST1 GOPC EDIL3 COL6A1 SHISA5 SCARB1 MARCHF3 AGRN ATP11C CYB5R3 SHOC2
